Organism: Homo sapiens
Source: Enrichr library Drug Perturbations from GEO 2014
Set type: genes differentially expressed after treatment with a drug or compound
Resource: http://www.ncbi.nlm.nih.gov/geo/

Up-regulated or higher (144):
- 13984
- 15402
- 15601
- 16982
- 18204
- 19122
- 19545
- 19547
- 19685
- 19730
- AA453335
- AF035278
- AF070620
- AF075116
- AF086084
- AF086103
- AF086534
- AF088012
- AGPAT3 (1-acylglycerol-3-phosphate O-acyltransferase 3)
- AJ251845
- AJ270693
- AJUBA (ajuba LIM protein)
- AK000185
- AK000797
- AK001060
- AK001819
- AK021675
- AK021906
- AK022062
- AK022116
- AK022223
- AK022264
- AK022429
- AK023395
- AK023858
- AK024159
- AK024925
- AK024988
- AK025082
- AK025217
- AK025317
- AK025552
- AK025919
- AK026456
- AK026738
- AL049268
- AL049979
- AL117553
- AL157472
- ALPL (alkaline phosphatase, biomineralization associated)
- AMOTL1 (angiomotin like 1)
- APAF1 (apoptotic peptidase activating factor 1)
- ARID4B (AT-rich interaction domain 4B)
- ATG12 (autophagy related 12)
- ATP10D (ATPase phospholipid transporting 10D (putative))
- AURKC (aurora kinase C)
- AW511174
- BDNF-AS (BDNF antisense RNA)
- BRF1 (BRF1 general transcription factor IIIB subunit)
- BTBD18 (BTB domain containing 18)
- BTG2 (BTG anti-proliferation factor 2)
- C2orf72 (chromosome 2 open reading frame 72)
- CAMTA2 (calmodulin binding transcription activator 2)
- CD207 (CD207 molecule)
- CDKN1A (cyclin dependent kinase inhibitor 1A)
- CLTC (clathrin heavy chain)
- COL27A1 (collagen type XXVII alpha 1 chain)
- CPNE1 (copine 1)
- CTDP1 (CTD phosphatase 1)
- D55641
- DAZAP2 (DAZ associated protein 2)
- DHX8 (DEAH-box helicase 8)
- DPF2 (double PHD fingers 2)
- DPYSL3 (dihydropyrimidinase like 3)
- ESRRA (estrogen related receptor alpha)
- FAM169A (family with sequence similarity 169 member A)
- FOSL1 (FOS like 1, AP-1 transcription factor subunit)
- GAA (alpha glucosidase)
- GHRHR (growth hormone releasing hormone receptor)
- GPCPD1 (glycerophosphocholine phosphodiesterase 1)
- GRAMD2A (GRAM domain containing 2A)
- GUCY2D (guanylate cyclase 2D, retinal)
- HID1 (HID1 domain containing)
- HSPA8 (heat shock protein family A (Hsp70) member 8)
- IER3IP1 (immediate early response 3 interacting protein 1)
- IGLV6-57 (immunoglobulin lambda variable 6-57)
- IL2RB (interleukin 2 receptor subunit beta)
- ITGA9 (integrin subunit alpha 9)
- KYNU (kynureninase)
- LGALS14 (galectin 14)
- LIF (LIF interleukin 6 family cytokine)
- LIMA1 (LIM domain and actin binding 1)
- LINC00537 (long independently transcribed non-coding RNA 537)
- LPCAT2 (lysophosphatidylcholine acyltransferase 2)
- MAT2B (methionine adenosyltransferase 2 non-catalytic beta subunit)
- MINPP1 (multiple inositol-polyphosphate phosphatase 1)
- MSANTD2 (Myb/SANT DNA binding domain containing 2)
- MXRA8 (matrix remodeling associated 8)
- NIPAL1 (NIPA like domain containing 1)
- NMUR1 (neuromedin U receptor 1)
- NOL4L (nucleolar protein 4 like)
- NOTCH2NLA (notch 2 N-terminal like A)
- NR1I3 (nuclear receptor subfamily 1 group I member 3)
- P2RX1 (purinergic receptor P2X 1)
- PCSK1 (proprotein convertase subtilisin/kexin type 1)
- PDE4C (phosphodiesterase 4C)
- PER1 (period circadian regulator 1)
- PI4K2A (phosphatidylinositol 4-kinase type 2 alpha)
- PIK3R3 (phosphoinositide-3-kinase regulatory subunit 3)
- PLEKHA3 (pleckstrin homology domain containing A3)
- PTER (phosphotriesterase related)
- PTGER2 (prostaglandin E receptor 2)
- PTPRK (protein tyrosine phosphatase receptor type K)
- RABL3 (RAB, member of RAS oncogene family like 3)
- RAPGEF1 (Rap guanine nucleotide exchange factor 1)
- RASAL2 (RAS protein activator like 2)
- RREB1 (ras responsive element binding protein 1)
- RRM2B (ribonucleotide reductase regulatory TP53 inducible subunit M2B)
- RTF1 (RTF1 homolog, Paf1/RNA polymerase II complex component)
- SARDH (sarcosine dehydrogenase)
- SCFD1 (sec1 family domain containing 1)
- SDC1 (syndecan 1)
- SH3PXD2A (SH3 and PX domains 2A)
- SLC25A46 (solute carrier family 25 member 46)
- SLC45A1 (solute carrier family 45 member 1)
- SLC5A6 (solute carrier family 5 member 6)
- SPATA1 (spermatogenesis associated 1)
- SRSF5 (serine and arginine rich splicing factor 5)
- THOP1 (thimet oligopeptidase 1)
- TMEM184C (transmembrane protein 184C)
- TMEM25 (transmembrane protein 25)
- TOR1AIP2 (torsin 1A interacting protein 2)
- TP53I3 (tumor protein p53 inducible protein 3)
- TSC22D1 (TSC22 domain family member 1)
- UBIAD1 (UbiA prenyltransferase domain containing 1)
- UNC119B (unc-119 lipid binding chaperone B)
- VEZT (vezatin, adherens junctions transmembrane protein)
- VPS53 (VPS53 subunit of GARP complex)
- XPC (XPC complex subunit, DNA damage recognition and repair factor)
- Y11610
- Z83937
- ZMYND8 (zinc finger MYND-type containing 8)
- ZNF451 (zinc finger protein 451)
- ZSWIM8 (zinc finger SWIM-type containing 8)

Down-regulated or lower (113):
17192 17473 20071 AA434005 ACOT13 ACVR2B ADAMTS5 AF075063 AF090887 AK002162 AK022789 AK023629 AK023745 AK024938 AK025291 AL137325 AL137668 AL137669 AL359595 ANKHD1 ASPM AURKA BIRC5 BRD8 CASC15
CCNB1 CDC25C CDCA5 CDCA8 CDK1 CDK5R2 CDK5RAP2 CDKN2D CENPE CENPF CEP55 CIRSR COPG1 CRTAC1 DBR1 DDX11 E2F8 EIF1 ERCC1 FADS3 FBXO5 GFPT1 GFPT2 GINS2 H13424
H2AZ1 HCCS HLTF JHY KIF15 KIF20B KIF22 KIF23 KIF4A KLHL8 LRP8 LSM2 MCM3 MIR22HG MIS18A MLANA MTHFS MYO5B MZT1 NAP1L2 NEK2 NEURL1B NGEF NIP7 NPY5R
NUSAP1 OIP5 PBK PC PCYT1A PHF19 POLR3K PPP1R2 PSG7 PTEN PTTG1 RABGAP1L RFC2 RGS12 SEPHS1 SFMBT2 SLBP SLC2A3 SPACA1 ST3GAL4 TAF6L TAPBPL TARS1 TMOD1 TNS3
TOP2A TPX2 TRIB1 TWIST1 UBE2C UBE2T VPS16 VPS45 XRCC2 Z36816 ZFY ZNF45 ZWINT

Gene list: doxorubicin homo sapiens gpl550 gds848 chdir
Study: GDS848
